LJP005 MCF10A 24H-PF-477736-1.11
Homo sapiens, Enrichr library LINCS L1000 Chem Pert

Set type: genes differentially expressed after treatment with a drug or compound
Resource: https://clue.io/

Up-regulated or higher (86):
VEGFA, SULF1, BPIFA1, CDKN1A, NAT1, COL10A1, GAGE3, FAS, RNF187, TSC22D1, RGS2, ATF4, TSC22D3, KRT14, PYCR1, PRKACB, XIST, PRUNE1, FGG, MAGEA6, PSAT1, ALDH2, LHFPL2, H2BC5, H1-2,
S100P, CBS, RPS27L, TPD52L1, NUPR1, AVPI1, RBP4, MAGEA3, SULT1A1, CSTA, SMAD3, ASNS, PNPLA4, KRT19, GLRX, KDM3A, TERT, HLA-E, ZMAT3, H2AC6, SLC7A11, PSMF1, TMT1A, GATA2, GDF15,
HS2ST1, KYNU, CTSB, CD200, COL11A1, PAPSS2, EGR1, HBEGF, FOS, PCK2, JAK1, THAP11, H2BC12, KRT23, DDB2, FBXO2, POSTN, PEX11A, NELL2, STC2, RBKS, RBCK1, EFNA1, DUSP1, THBS2,
ADGRG6, PHGDH, TFPI, FN1, SERPINF1, SPTSSA, HAPLN1, FOSB, POLD4, SELENBP1, IFI27

Down-regulated or lower (71):
AGTR1, ATAD2, ATP2A2, BIN1, BMP2, CCNA2, CCND2, CD24, CD320, CD44, CDC25A, CDC42EP3, CDC6, CDCA4, CHERP, CLEC2B, COL15A1, CYB561, DBF4, DTL, EMP1, ENO1, F3, FEN1, FUT8,
GALNT3, HAT1, HSPA14, LDHB, MALL, MARCKS, MCM10, MCM5, MCM6, MCM7, MELK, MMP7, MRPS2, MYBL2, MYH11, NRIP1, PARP2, PBK, PDZRN3, PFKM, PLAT, PLN, PODXL, POLE2, PROM1,
PRSS2, PTP4A3, RAD51AP1, RFC2, RFC5, RRM2, SFRP1, SNAP25, SPINK1, SPRY2, STMN2, TCEAL9, TMEM97, TMPO, TNS1, TSPAN8, TTK, UGCG, VRK1, YBX3, ZNF22
